Gene set: LJP007 MCF7 24H-TPCA-1-3.33
Species: Homo sapiens
Database: Enrichr library LINCS L1000 Chem Pert
Set type: genes differentially expressed after treatment with a drug or compound
Resource: https://clue.io/

Up-regulated or higher (41):
- TSPAN13 (tetraspanin 13)
- TRAC (T cell receptor alpha constant)
- IQGAP1 (IQ motif containing GTPase activating protein 1)
- ARHGDIB (Rho GDP dissociation inhibitor beta)
- MYB (MYB proto-oncogene, transcription factor)
- EIF1AY (eukaryotic translation initiation factor 1A Y-linked)
- FABP4 (fatty acid binding protein 4)
- MYBPC1 (myosin binding protein C1)
- ITM2A (integral membrane protein 2A)
- PTGER4 (prostaglandin E receptor 4)
- H1-2 (H1.2 linker histone, cluster member)
- CITED2 (Cbp/p300 interacting transactivator with ED-rich tail 2)
- GPX3 (glutathione peroxidase 3)
- EPHX1 (epoxide hydrolase 1)
- MAOA (monoamine oxidase A)
- PSMB3 (proteasome 20S subunit beta 3)
- CREB1 (cAMP responsive element binding protein 1)
- CRIM1 (cysteine rich transmembrane BMP regulator 1)
- UCHL1 (ubiquitin C-terminal hydrolase L1)
- ASPH (aspartate beta-hydroxylase)
- GATA3 (GATA binding protein 3)
- POLR2L (RNA polymerase II, I and III subunit L)
- RNASE1 (ribonuclease A family member 1, pancreatic)
- H2BC12 (H2B clustered histone 12)
- CLU (clusterin)
- RGCC (regulator of cell cycle)
- TIMP3 (TIMP metallopeptidase inhibitor 3)
- AQP1 (aquaporin 1 (Colton blood group))
- STC2 (stanniocalcin 2)
- HLA-DQA1 (major histocompatibility complex, class II, DQ alpha 1)
- NRN1 (neuritin 1)
- IL17RB (interleukin 17 receptor B)
- TRD (T cell receptor delta locus)
- HOPX (HOP homeobox)
- KCNJ2 (potassium inwardly rectifying channel subfamily J member 2)
- ENPP2 (ectonucleotide pyrophosphatase/phosphodiesterase 2)
- ACTA2 (actin alpha 2, smooth muscle)
- P4HTM (prolyl 4-hydroxylase, transmembrane)
- LPAR1 (lysophosphatidic acid receptor 1)
- TIMM17B (translocase of inner mitochondrial membrane 17B)
- CYB5A (cytochrome b5 type A)

Down-regulated or lower (16):
COL7A1, PLSCR3, PSCA, TRIM14, COL10A1, TEX10, G0S2, SLC16A1, ID1, TGFBI, TOX3, C6orf62, RHOV, TOP2A, SNAI2, NR2F6
